KCNN1
Homo sapiens, Harmonizome dataset LINCS L1000 CMAP CRISPR Knockout Consensus Signatures

potassium channel, calcium activated intermediate/small conductance subfamily N alpha, member 1. Action potentials in vertebrate neurons are followed by an afterhyperpolarization (AHP) that may persist for several seconds and may have profound consequences for the firing pattern of the neuron. Each component of the AHP is kinetically distinct and is mediated by different calcium-activated potassium channels. The protein encoded by this gene is activated before membrane hyperpolarization and is thought to regulate neuronal excitability by contributing to the slow component of synaptic AHP. The encoded protein is an integral membrane protein that forms a voltage-independent calcium-activated channel with three other calmodulin-binding subunits. This gene is a member of the KCNN family of potassium channel genes. [provided by RefSeq, Jul 2008] (NCBI Entrez Gene Database, 3780)

Link: https://ncbi.nlm.nih.gov/gene/3780
Set type: gene perturbation
Association: gene-gene associations by differential expression of gene A following perturbation of gene B
Measurement: gene expression by L1000 assay

Increased expression (250):
AKAP12, MAP7, GREB1, CHI3L2, KYNU, PPP1R13B, CXCL3, DNAJC12, TSPYL5, NPAS2, TBC1D8, SOD2, MEN1, UCHL1, VLDLR, CRIP1, GPC4, GALC, DLK1, SAT1, MDK, PIR, PRUNE2, IRS2, FZD5,
DHRS2, BHLHE41, PLOD2, RPS6KA2, CAMK2N1, TNFAIP6, SPOCK1, ISG20, VWF, AKR1C3, CADM1, SMC1A, DPP4, CPM, BIK, RIPK2, NEBL, HS2ST1, TCIM, HMGCS1, ATF3, MYRF, TSC22D1, TMEM135, DEPTOR,
KLK6, NEFH, AGR2, SLC39A8, EGR3, PLCB1, JAK1, CLDN10, MSMB, MALL, RELB, GSDME, GEM, MLF1, CYP24A1, ENPP4, RHOB, S100P, ARHGAP29, CDH6, SPAG1, SLC22A3, CRIP2, AMIGO2, NEDD9,
DAPK1, APOD, ARHGEF3, NRCAM, YTHDF1, FOSB, RRAGD, MMP10, CHMP4A, TXNDC9, CD38, GUCY2C, HSPA1A, PTP4A1, BAALC, SCD, SHTN1, CYP1B1, ELOVL5, SLC38A6, LTBP2, PRKACB, SPARCL1, CLGN, KLHL24,
HILPDA, DAAM1, ABLIM1, PYGB, DPYSL3, KDELR3, H2AC8, TGFA, TFRC, IL1R1, AREG, TNFSF4, CELSR1, CXCL1, H1-2, WSB1, HTATIP2, NTS, KLK8, ICA1, NIBAN1, FOSL2, ST13, WASHC4, TNFAIP2,
TNFAIP3, INPP4B, PELI2, KLK11, LIF, UBE2L6, B3GNT2, GLIPR1, FAM107A, ASAP2, CHST1, OSMR, TTC28, DIRAS3, ING2, BCR, SLC1A3, GALNT7, SQLE, CLU, WT1, TIMM9, OFD1, IL15, MYO5C,
ALDH1A3, PLPP1, MSMO1, MSLN, MAFF, GPRC5A, IL6R, WWTR1, ABAT, LAMP1, VCAM1, HSPB8, ABCC4, ITGAV, DENND2D, PTGER4, EDN1, PGC, ALDH5A1, SLC16A4, AFF1, TLCD3A, SIK1, BLTP2, SMOX,
RUBCNL, SRC, TUG1, SYT1, TNFRSF9, DDX11, MN1, FRMD4B, ADI1, MYO1C, PMAIP1, TBC1D15, SYBU, PNMA1, ENO2, NFIL3, IGSF1, CXCL2, DRC9, ITGB4, CXCL5, PRPF4, NPTX2, SKAP2, TMEM268,
PHLDA2, YBX3, CHRDL1, FADS1, PEG3, ALOX15B, CD44, GNA14, CYP4B1, REL, KDM6B, CFB, MAGEH1, TBC1D31, FOXO1, MAN1C1, CACNB2, ZFP36, MT1M, MAGEB2, MMD, TFDP2, SYNPO, KIF5C, CUX1,
MTMR11, NBN, DST, HOMER1, AK4, LBH, PTBP3, SLC7A11, ALDH3A1, GPR137B, HNMT, GRB7, PCDH17, FZD6, IGFBP5, BAG3, WDR47, OPLAH, ADAM10, CCN3, PCDH9, LIPT1, NPTXR, HSPA2, NDRG1

Decreased expression (249):
XPO7, PRDX2, LGALS13, JCHAIN, OLFM4, KRT14, LSM5, KRT5, IKBKE, CXCL14, S100A8, LUM, STK10, CDCA4, LGALS4, ADH1C, CXCL12, UGT2B17, GNAS, IFITM2, SFRP1, EIF1AY, SPINK1, NFATC3, CTSK,
FIS1, SPINK4, TMEM45A, MFAP2, KCTD12, MEF2C, KRT17, UGT2B15, FABP1, CCND2, SPRR1B, S100A2, STAP2, CYTL1, MAB21L1, SH3BGRL3, HLA-DRA, FST, HLA-DRB1, PAK1, COL3A1, UBE2E3, TIMP3, CTSG, CX3CR1,
FXYD5, RB1, EIF3F, CTSZ, HSD17B2, MYO1B, IFITM1, CLC, GGH, TTR, MB, MT1E, CCL19, HLA-DPA1, TXNIP, GSTA1, CSTA, TMCC2, NR2F6, S100A9, CLCA1, CDH1, CASP1, NELL2, PLK1,
DSP, EIF3G, SKP2, GUK1, CENPE, BCHE, NRN1, DCPS, MAB21L2, STAB1, ANP32A, HMBS, KRT6B, RPL36, POLR2L, MKNK2, IFITM3, MXI1, RPS27L, SPINK5, NPTX1, DEFA5, CDK5R1, TAF10, C4BPA,
VTCN1, CKAP4, SELENBP1, CLCA2, SDC1, CPA3, MRPL23, SCGB2A2, ZG16, NFKBIE, SERPINA7, CAPN2, SCD5, CRABP2, CCR2, LSM4, C4BPB, POSTN, AZU1, FKBP11, EDNRB, SLC38A4, VSNL1, CRP, CSF2RB,
MXRA8, DSG3, CALML3, CASP2, ATP10B, PPIB, CHP1, CEACAM7, SLC25A37, HTRA1, SLC6A15, PRSS3, ARPC1A, CYP1A2, PRG2, EXT1, NR3C2, SLC25A15, GATA2, RBM23, SSR4, IFI30, TIMM22, ITGAM, KDM5D,
FAM3C, KRT16, ISL1, FXYD1, EDF1, VIM, RXRA, CCR5, FCGBP, FZD2, FBL, AP1S1, EI24, GNAO1, DSC2, CES1, CD53, SPRR1A, CYP2C18, TMT1A, AURKB, TUSC3, S100A4, S100A11, STMN2,
NDUFB7, ARG1, UQCR11, ATP5PF, SAA4, CDCA3, PCOLCE, PID1, LSM7, COA3, GREM2, OAZ1, KRT1, MECOM, PI3, TMEM204, SERPINA4, POU2AF1, RTL8C, ACTG2, BST2, FBXO28, PTTG1, DKC1, PGF,
DNPH1, TUBB2A, EIF4H, DHRS1, MOK, COQ8A, ATP6V0E2, KRCC1, SLIT2, CLTB, MUC2, TSPO, SPP2, NDUFS6, MPO, HRAS, IFRD2, HLA-DQA1, RELN, OXA1L, RPL29, KRT15, DSE, MMP2, ID3,
TYROBP, RARRES2, GRHPR, NEFM, GREM1, C9, DHFR, CD96, SGK1, MXRA7, CSF1R, TIMM13, ASF1B, ATP5MF, TAC1, ADH1B, GPR171, SYNE3, GTPBP3, ITGA4, SUCLG2, SLC37A4, PYCARD, AKR1B10
